Gene list: CPC004 HCC515 6H-trichostatin a-10.0
Species: Homo sapiens
Database: Enrichr library LINCS L1000 Chem Pert
Set type: genes differentially expressed after treatment with a drug or compound
Resource: https://clue.io/

Up-regulated or higher (196):
AAK1, AASS, ABRAXAS2, ACAA2, ACKR4, ACOX3, AGPAT1, AGRN, AHCYL2, AIMP1, AKAP8L, AKAP9, AKR1C2, ALAS1, ALDH7A1, ALG8, AMHR2, ANGEL2, ANKRA2, ANXA11, APAF1, APBA1, APOBEC3A, APOE, AQP4,
ARHGAP11A, ARHGAP28, ARL4C, ARNT, ARRB2, ATP6V0A2, ATP6V1D, ATXN10, BAX, BCL7C, BFSP2, BICC1, BMP15, BNIP3, BRIP1, BSPRY, C10orf95, C11orf71, CA12, CACNA1D, CAPN9, CBX3, CCDC144A, CCKBR, CCNA1,
CCNA2, CCND2, CD8B, CDS2, CEACAM3, CHRDL1, CIB2, CLEC4A, CLU, COCH, COL18A1, COL1A1, COL6A3, COPS7B, COPS8, CPNE6, CREG1, CRH, CRISP1, CRTAP, CTNNA1, CUL3, CUL4B, CXCL3, CXCL5,
CYP1A2, CYP2E1, CYP3A43, DAPK1, DBR1, DCLK1, DDX52, DGCR8, DHRS12, DHRS7, DICER1, DKC1, DLGAP2, DMTN, DNAH3, DNAJB1, DNASE1L3, DNMT3L, DOCK2, DPT, DRP2, DST, EDA, EIF2B3, ELK1,
ELP4, EMG1, ESRRA, ETAA1, ETV2, EXOG, F7, FAH, FAM182B, FBXL14, FBXO24, FERMT2, FGF8, FKBP3, FOSL2, FOXC2, FRMPD1, FRS2, GADD45A, GALR2, GBE1, GHR, GNAI2, GNAI3, GNB5,
GOLGA1, GP6, GTF2E2, GTSE1, H2AX, HERC6, HES1, HFE, HIGD1B, HK2, HMOX2, HSP90AA1, HSPH1, HTR5A, IGHM, IL22RA1, ISOC1, ITGB4, ITIH3, ITSN1, JAG2, KIF18B, KLHL20, LHFPL6, MAP3K4,
MCOLN1, MELK, MEST, MLLT11, MPIG6B, NAXD, NIT1, NREP, ORC1, PAGR1, PGM1, PIMREG, PLPBP, PLS1, POGLUT2, PPP2R5D, PRCP, PROS1, PSEN1, PTPRO, RADX, RELB, RENBP, RETREG2, RIPOR1,
RNH1, SDHAF3, SLC25A4, STX1A, TAF7L, TAF9B, TAS2R4, TEDC2, TGFB2, TMEM74B, TMEM97, UBE2C, UCP3, VCAM1, XK, ZNF512B, ZNF586, ZNF593, ZNF821, ZNF862, ZSCAN32

Down-regulated or lower (165):
AASDHPPT, ABCF2, ABHD2, ACTR2, ADAMTS12, ADCY1, ADD3, ADGRE3, ADM, AIMP2, AK4, AKTIP, ALX3, ALX4, AP1M2, AP3D1, APOBEC3G, ARHGAP25, ARHGAP32, ARHGEF17, ARL3, ASGR1, ATP5MG, ATP6V0C, ATP6V0E1,
ATP6V1C1, ATP9A, ATXN7L1, AUP1, B3GALT1, BAHCC1, BBIP1, BEND5, BHLHE40, BIN1, BLZF1, BMP4, BTBD8, C6, CACNA1I, CACNG2, CALM1, CALU, CALY, CAPN1, CASP3, CASP6, CCDC121, CCDC81, CCDC88A,
CCL5, CCNF, CDHR1, CDHR5, CDK5RAP3, CDKN1C, CEP57, CGGBP1, CISD1, CLCNKB, CLTB, CMAS, COMT, CRHR2, CROCC, CTRL, CXCR4, CYFIP2, CYP2A7P1, CYP4A22, CYTH1, DAXX, DCLK2, DDX3X, DDX43,
DEGS1, DIP2C, DMAC2L, DNAH17, DNAJC6, DNASE2, DTX3, DUSP4, EED, EPO, ERAP1, ERLIN1, EXOSC4, FAM120A, FAM149B1, FBXO11, FBXO28, FBXO42, FGA, FHL1, FOXF1, FOXI1, FPGT, FTSJ1, FZD1,
FZD2, GARRE1, GART, GHITM, GLRX, GNPDA1, GOLPH3, GPAA1, GPR137, GRIN1, GTF2H5, H3C8, HERPUD1, HFE, HILPDA, HIP1R, HLA-DMA, HRH3, IL1A, IL4R, JMJD6, KCNK5, KCTD5, KIF14, KNG1,
KRT8P12, LINC01565, LRP10, METRN, MPP3, MST1R, MTCL1, MYCBP, NOX4, NR3C1, NTRK2, NUSAP1, P3H2, PAN2, PCLAF, PCM1, PRKAR1B, PUS7L, PYY, RASGRP2, RBM48, RFX5, RPA3, RPL29, RRN3,
SFN, SGF29, SH3BP5, SHB, SLF2, SMNDC1, SPTAN1, STAT5B, TCERG1, TP53BP1, TRIO, TSPAN3, TUBB6, XBP1, ZNF232
